# NDUFAF8

Organism: Homo sapiens
Source: CM4AI KOLF21J CRISPRi Gene Perturbation Atlas, Harmonizome

Up-regulated genes (248):
TBC1D2, ZMYND10, SLC7A9, SUSD2, NDUFB11, CD28, ZNF174, C17orf78, TPPP, TEX48, VWDE, SPATA31C2, CSF3R, ZNF827, SPATA22, EDN1, RCC2, TEX12, FGF18, HES2, CIMAP1B, THG1L, GLYATL1B, C9orf50, NEUROD2,
VAV1, ITGBL1, CHRND, FMO2, PPP1R3G, FGL1, MFAP5, LTB, APOBEC4, PLCD1, FOXL1, PCDH20, ADAM8, FAM228A, AKR1C2, MYOZ2, TULP1, PAPSS1, RAB20, GCSAM, PCDHGB2, GEMIN5, GPD1, CD81, ZMYND12,
KRT3, LPAR5, HAMP, NDUFS6, CEP20, RS1, ZNF710, VCX, PLA2G4D, NR4A3, ERAP2, H3C13, PCP4L1, TSHZ1, SLC22A1, DLK2, SMIM18, NLRP6, SMCO1, CCL27, HK3, C11orf87, CDNF, CHD2, SLC15A5,
UCP3, CLRN2, RAB2B, IDO2, WNT3A, C1QL2, GPR83, NIBAN1, GPR55, TMEM255A, CIMAP1D, TMEM184A, CABP5, TMEM86A, HTR4, GFI1, SMPD1, CISD1, POSTN, MYT1, RBL1, SYCP1, FCRLB, MYBPC1, CRYBA4,
IFIT1B, LOC124906892, SLC6A12, CC2D1B, B4GALNT1, RASA4, ENTPD3, FGD2, UGT1A10, ALPK2, TTR, ANKRD55, CLEC4G, DTHD1, HSD3B2, CHRNB4, CCDC9B, DNAH8, KCNU1, TRIM45, OR10A4, MTNR1B, BPIFB4, OAZ3, PCDHGA12,
CEP295NL, PHF8, PAX6, WNT16, CLDN2, ARSI, RGPD3, COL15A1, FEZF2, SRMS, MLLT6, ABCB1, PGM5, ABCB11, CLCA1, NUGGC, LCN10, GFY, LGALS1, SLC25A15, EIF4EBP1, CD226, OR4M2, SHC4, OR56B4,
BIRC3, LRRC58, ARHGAP8, EREG, HBG2, MRFAP1L1, ZNF556, P2RX3, C11orf91, CNR1, MAP3K19, USP37, OC90, PFDN4, CIITA, CRYBA1, SSTR5, VEGFC, LATS1, IL31RA, PRR3, MAGEA2, CMTM4, PADI6, CATIP,
MED30, TNKS2, UBN2, FBXW2, MAEL, ALOX15B, DOK7, CYP4A11, AREG, IRGM, CIMAP2, PHTF2, GCGR, PCDHGA2, H3-7, ESF1, SLC12A9, RAX, TMEM126B, HAND1, TRIM29, GRHL3, ISM2, ATP6V0B, OR51B2,
COX4I1, SDS, SDC4, CLPSL1, TCEAL8, PCDHGA8, KCNK9, GPR87, SPRN, MAGEA12, AGR2, EDAR, CACNG1, KCNE4, LMNTD2, GOLGA6B, CD80, HBA1, ALLC, CLDN5, RORB, WDR41, CFAP299, SESTD1, FOXS1,
TMPRSS11A, SNRPD2, FOXA3, ZNF234, ACKR2, RPS29, TRADD, PNOC, RAB44, CHRFAM7A, IL2RB, AMH, CSRP2, MOV10L1, ZNF500, COL3A1, CD48, C11orf97, ZNF597, KRT17, LY6H, GATA4, KBTBD6
